Set: Helicase Ddx5 Supports Mitochondrial GSE142024 1
Species: Homo sapiens
Database: Enrichr library RNAseq Automatic GEO Signatures Human
Study: GSE142024
Set type: genes differentially expressed between conditions of a GEO RNA-seq study

Up-regulated or higher (249):
ABCA11P, AC145212.2, ACP5, ACSL1, ACTG2, ADAMTS16, ADNP, AGPAT4, AGT, AL078584.1, ALDOC, ANKRD27, ANTXR2, AP000769.1, APCDD1, ARG2, ARHGEF10L, ASH1L, ATP10D, ATP8B1, ATP8B2, ATRN, ATRNL1, ATXN1, BCL9,
BIN1, BMERB1, BMP2, BMP6, BOC, BTBD9, C19orf12, CA9, CABLES1, CALR, CAPN2, CCDC149, CCDC80, CCN2, CD101, CDC14B, CDH3, CEP89, CERS2, CHPF2, CLCF1, CLMN, CNN1, CNNM1, COL5A1,
COL6A1, COL6A2, COLEC12, CRABP2, CRYBG1, CXADR, DCLK2, DIDO1, DIPK1A, DIPK1C, DLK1, DNAH11, DPEP1, DPYSL4, DUSP4, ECM1, EGLN3, EPHA1, ERV3-1, ESYT3, F2R, F2RL2, FBLIM1, FERMT1, FHIP1A,
FKBP9P1, FMN1, FN1, FRG1CP, FZD7, GARRE1, GDF5, GDPD5, GMPR, GPATCH1, GPR161, GPRC5A, GRIN3A, GSTM3, GXYLT2, HERC3, HK2, HMOX1, HSPA1A, HSPA1B, HSPA5, HSPB7, IFFO2, IFNWP19, IGF2BP2,
IGFN1, IGSF3, IL17RD, IL6R, IPO5P1, ITGB5, KCNQ2, KDM5B, KIF13A, KIF13B, KIF26B, KRABD2, KRT18, LAMC1, LARS2, LDLR, LGR5, LHX4, LIPG, LMLN, LOC102724560, LRIG1, LRRC15, LRRC8E, LSM14A,
MALL, MARCHF10, MATN2, MFGE8, MIA3, MICAL2, MID1, MKNK2, MYL9, MYOF, NCAN, NCOA3, NDRG1, NEO1, NFKBIZ, NKAIN3, NOMO3, NRCAM, OSBP2, P4HA2, P4HA3, PALMD, PHACTR2, PIK3C2B, PITPNC1,
PKIG, PPP1R15A, PRDM1, PREX1, PRICKLE2, PRSS23, PRTG, PTGER2, PTGFRN, PTPN14, PTPRVP, QPRT, QRFP, RAB11FIP4, RAE1, RAPGEF4, REPS2, RFXANK, RGS16, RGS8, RIN2, RIPK4, RIPOR2, RNF152, ROBO1,
ROBO2, RP11-15H20.8, RP11-206P5.2, RP11-560A7.1, RP13-157F18.2, RP5-862P8.2, RUNX1T1, RUNX2, S1PR1, S1PR2, SALL3, SALL4, SAT1, SCUBE3, SEMA3A, SEMA7A, SERPINB6, SERPINE1, SGSH, SH3D19, SIPA1L2, SLAMF9, SLC22A23, SLC2A3, SLC3A2,
SLCO5A1, SMIM3, SMOX, SOCS2, SPINT1, STAB2, STAU1, STC2, SULF1, SULF2, SUPT20HL2, SUSD4, SUSD5, SYNPO2, SYTL2, SYTL5, TBL1X, TCTN2, TENM3, TGFB2, TGFB3, TM9SF4, TMEM63A, TMEM63C, TMOD2,
TMPRSS15, TMTC2, TRPV3, TSHR, TSHZ1, TSHZ2, TTPAL, USP48, VCAN, WSCD1, ZCCHC2, ZFHX4, ZFYVE28, ZHX3, ZNF217, ZNF423, ZNF426, ZNF528, ZNF561, ZNF607, ZNF608, ZNF827, ZNF875, ZNF93

Down-regulated or lower (250):
TENT5A ESRRB EPHA7 RBMX2 CPS1 RNF43 PPFIA2 LRP1B INTS6L ARHGAP31 CBR3 FEZ1 ANK2 EYA2 TMEM156 ABTB3 LIN7A ALCAM TTLL7 CERKL SMIM10 F11R PSPH MTMR12 TRAPPC4
RP11-25P11.2 SATB1 JAM2 HSD11B1L ANKS1B SYTL4 IFIH1 RP11-686D22.7 BASP1 NECTIN3 CHST11 GNG11 BEND4 KRT18P55 RWDD2B MARK1 HMGN1 IYD ELL2 MANEAL SLC46A3 CPED1 ALDH1L1 LIX1 CGNL1
PCDH10 GSTZ1 SLC30A4 TPD52 EI24 POGLUT3 RRAGD CRTAC1 ADPRH DDX5 NMU LPAR1 MAP2 CMPK2 PDGFB RIMKLA CA8 LRRC4B RADX SNX7 CENPH REXO2 FOLH1 ASB3 RERG
MMP16 PIPOX KRCC1 ITGA2 IFIT2 INPP5D GBP5 UGT1A7 PNMA2 ITGA4 SNTB1 AC245100.1 ATP2B4 TDO2 B4GALT6 BANK1 KIAA1217 DGKI TTC39B KCND2 SLC8A1 ELOVL2 RAI14 EPCAM CRYBG2
RAD1 POU3F2 TENM2 GCA SLC39A8 TPBG SCN3A FREM1 TRAPPC6A PKP2 DNAJC6 RASSF8 TMEM178B FOXF2 SPATS2L FAM184A CCL2 EFEMP1 HMSD GBP1 BCAT1 BCHE CUX2 ITGA6 TMEM179
PRRG4 RP11-419L9.1 ALG10 SPOCK3 VCAM1 PRKAR2B NLRP4 GRM8 RSAD2 HMCN1 IFI44 ACSL5 NELL2 OTULINL ABCB4 PTGER3 CRB1 CASP1 KIF16B PLP1 C11orf87 SLC25A5 KRT17 SLCO3A1 GASK1B
RANBP3L PARD3B MARCHF3 F8 PELI2 STEAP1 DPP6 TLR1 GARIN1B UGT8 RPRM EXPH5 SH3BGRL HAUS4 PRKD1 ANXA3 GABARAPL1 LRATD1 SNCAIP PTPRO NCAM1 EHF PROM1 CDKN1A OCA2
KCNG3 SPOCK1 GPM6A IFIT3 EPHX4 TMT1A PABPC4L SAMD9 CCND2 ANKRD6 SLIT2 TRAC CASP4 DGKG CLIP4 ALDH3A1 THSD7B CYTL1 FHAD1 AK7 SAMD9L IGFBP7 PSMB8 EHHADH RFPL4AL1
ERAP2 THSD4 CPXM1 PDE3B SLFN12 CTD-2008P7.6 MB21D2 CSMD3 ENPP2 RFPL4A EGFR ARB2A ZNF280A MTMR7 TARS1 SACK1A CMBL CELF2 SLFN11 CHRDL1 TMEM265 FUT8 TNFRSF10C ADGRB3 KIF5C
SLFN5 SEPTIN6 POF1B GUCY1A2 ILDR2 IFI27 LAMP3 NR3C2 ZSCAN31 PPIH CCND1 KCNT2 C3orf70 OAS1 TTC9 TMEM51 APOL1 PSD4 PLAGL1 CCDC3 DTX4 TRPC4 STK32A PREX2 SF3B5
